Mouse Microglia Sensome PMID24162652
Mus musculus, Enrichr library HDSigDB Mouse 2021

Study: PMID:24162652
Set type: gene signatures collected for Huntington's disease research
Resource: https://www.hdinhd.org/

Genes (85):
Clec7a, Havcr2, Cd84, Cd86, Cx3cr1, Lgals9, Itgb5, Tnfrsf13b, Cd14, Cmtm6, Cxcl16, Csf1r, Sting1, Gpr34, Tgfbr2, Cd37, Cd52, Slc2a5, Tnfrsf1b, Cysltr1, Ltf, Cmklr1, Cmtm7, Ccr5, Entpd1,
Gpr84, Ptprc, Clec5a, Lilra5, Cd22, Itgb2l, Vsir, Upk1b, Tmem37, Cd74, Icam4, Tlr1, Tmem119, Slamf9, Icam1, Il21r, Adgre1, Selplg, Trem2, Tyrobp, Lpar5, Slc16a3, Fcrl1, P2ry13, Lag3,
Cd101, Tlr7, P2ry12, Tlr6, Ptafr, Gpr183, C3ar1, C5ar1, Il10ra, Itgam, Adora3, Tgfbr1, Ifngr1, Cd180, Cd68, Fcer1g, Cd33, Tlr4, P2ry6, Gpr160, Ly86, C5ar2, Pilrb2, Tlr2, Ccrl2,
Slco2b1, Slc7a7, Cd48, Fcgr2b, Mymk, Ecscr, Cd53, Tnfrsf17, Lair1, Cd79b
